# BRD-A23770159_Rapamycin_A375_6.0_h_11.1_um

Organism: Homo sapiens
Source: Harmonizome dataset LINCS L1000 CMAP Signatures of Differentially Expressed Genes for Small Molecules
Set type: small molecule perturbation
Association: gene-small molecule associations by differential expression of gene following small molecule perturbation
Measurement: gene expression by L1000 assay

Increased expression (3):
GLRX, ME1, SCD5

Decreased expression (2):
DNAJB1, SCML1
